# dinoprostone-6552

Organism: Homo sapiens
Source: Harmonizome dataset CMAP Signatures of Differentially Expressed Genes for Small Molecules
Set type: small molecule perturbation
Association: gene-small molecule associations by differential expression of gene following small molecule perturbation
Measurement: gene expression by microarray

Increased expression (100):
ALDH5A1, AP1S2, AR, ARHGEF1, ATAD5, ATF6, AURKA, BCL11B, BMPR2, C1orf105, CDK10, CGA, CMKLR2, COBLL1, CSNK1A1, DDR1-DT, DHODH, DMTN, DNAJB12, DNAJB9, EAF2, EFEMP1, EFNA3, FEM1C, FERMT1,
FGD6, FGF23, FH, FLJ11292, FSTL3, GCAT, H2AC16, HMGXB3, HS3ST3A1, IGFBP3, IL1R1, INPP4A, IQCE, KAZN, KCNS1, KLF5, LPCAT3, LRP2, LYST, MAP2K2, MAP4, MAX, MED6, MFAP3L, MINDY3,
MINK1, MYL4, MYO1E, NF2, NFKBIB, NOD1, NUMA1, PACS1, PBXIP1, PCDHGA8, PHLDA3, PILRA, PLXNB1, PPP5C, PRIM2, PRKCE, PRP4K, PSEN1, PTPN11, PTPN21, RAB23, RABEP1, RBKS, RBL1, REST,
RHOQ, RIPK1, RNF41, RO60, RPL7, SCAPER, SEMA4A, SIRPA, SLC2A6, SMPD1, SMPD2, SPG21, ST6GALNAC4, TEP1, TET3, TFF2, TMSB15A, TNS2, TTBK2, UBQLN4, UFSP2, VASP, VPS26C, ZBTB1, ZNF783

Decreased expression (98):
CES1 RGS9 RAB11FIP5 HOXA4 PLCD1 H2BC11 SCUBE3 LINS1 GRINA ATF7 HMOX1 JMJD4 BMAL2 HLA-J PRM1 QPCTL SLC2A11 GPR19 PDK4 F2R SLC1A2 SH2B3 RPS4Y1 GPR157 IFI27
NXF2 ERN2 SLC12A6 GPR20 MFAP2 FLJ21369 ASH1L TSC22D4 KREMEN2 GADD45G H1-3 PTPRU TRAPPC14 CUX2 FBXW4P1 TRIM36 RAB3IL1 LHX1 GPATCH3 LOC100286895 TRPV6 CD1A ZDHHC11 TBC1D17 ATAT1
PTK6 S100A7 EHBP1L1 ALDOAP2 DAGLA POLM PMCH RNF2 RIGI MBNL3 RANGRF GPRC5D SLC30A3 PDE8B OPA3 BIRC7 STX1A CACNA1H DGAT1 CA10 TDRD1 BFSP1 INPP1 GRIP2 TRDMT1
POU2F1 CLSTN2 TSPAN1 GCNT1 CLBA1 ZC3H3 DEPDC5 HIRA DHX57 RHBDD3 PLXNB3 KDM8 PLEKHF1 PRAMEF12 NIPAL2 PEAK1 MXD3 SALL2 LTBP2 PIM1 SLC67A1-AS ALOX15 SULT4A1
